CRCGN008_HEPG2_24H:E20
Homo sapiens, Harmonizome dataset Carcinogenome Chemical Perturbation Carcinogenicity Signatures

diethylstilbestrol 19.9 um perturbation at 24 h in HEPG2 (Carcinogenome)

Set type: small molecule perturbation
Association: gene-small molecule perturbation associations by differential expression of gene following small molecule perturbation
Measurement: gene expression by L1000 assay

Increased expression (51):
- CDPF1 (cysteine rich DPF motif domain containing 1)
- CHN1 (chimerin 1)
- BZW2 (basic leucine zipper and W2 domains 2)
- CNPY3 (canopy FGF signaling regulator 3)
- UBQLN2 (ubiquilin 2)
- ASCC3 (activating signal cointegrator 1 complex subunit 3)
- AMDHD2 (amidohydrolase domain containing 2)
- HERC6 (HECT and RLD domain containing E3 ubiquitin protein ligase family member 6)
- RFNG (RFNG O-fucosylpeptide 3-beta-N-acetylglucosaminyltransferase)
- PRR15L (proline rich 15 like)
- H2BC12 (H2B clustered histone 12)
- INPP1 (inositol polyphosphate-1-phosphatase)
- CEBPD (CCAAT enhancer binding protein delta)
- CDC45 (cell division cycle 45)
- TIMP2 (TIMP metallopeptidase inhibitor 2)
- CCNH (cyclin H)
- PMM2 (phosphomannomutase 2)
- MCM3 (minichromosome maintenance complex component 3)
- MAPKAPK5 (MAPK activated protein kinase 5)
- SFTPB (surfactant protein B)
- KIFBP (kinesin family binding protein)
- CCP110 (centriolar coiled-coil protein 110)
- TNFRSF21 (TNF receptor superfamily member 21)
- TRIB1 (tribbles pseudokinase 1)
- GPATCH8 (G-patch domain containing 8)
- RBM15B (RNA binding motif protein 15B)
- CCDC85B (coiled-coil domain containing 85B)
- SQSTM1 (sequestosome 1)
- GTF2E2 (general transcription factor IIE subunit 2)
- MVP (major vault protein)
- TOMM34 (translocase of outer mitochondrial membrane 34)
- MMP24-AS1-EDEM2 (MMP24-AS1-EDEM2 readthrough)
- CNIH4 (cornichon family member 4)
- ENTPD1 (ectonucleoside triphosphate diphosphohydrolase 1)
- PAK1IP1 (PAK1 interacting protein 1)
- YIPF3 (Yip1 domain family member 3)
- LAIR2 (leukocyte associated immunoglobulin like receptor 2)
- CD55 (CD55 molecule (Cromer blood group))
- BCAS2 (BCAS2 pre-mRNA processing factor)
- MMUT (methylmalonyl-CoA mutase)
- VGLL4 (vestigial like family member 4)
- KIF20A (kinesin family member 20A)
- ATP8B4 (ATPase phospholipid transporting 8B4 (putative))
- ZMYM2 (zinc finger MYM-type containing 2)
- CTSD (cathepsin D)
- STN1 (STN1 subunit of CST complex)
- PHF20L1 (PHD finger protein 20 like 1)
- NUCB2 (nucleobindin 2)
- METTL22 (methyltransferase 22, Kin17 lysine)
- CTPS1 (CTP synthase 1)
- PIK3CA (phosphatidylinositol-4,5-bisphosphate 3-kinase catalytic subunit alpha)

Decreased expression (64):
HACD3, OXA1L, CDC25B, PLEKHJ1, MELK, LDHD, ANKRD10, CDK1, DCK, FDFT1, HMGCS1, FGFR4, CCNB2, LAP3, PSMD10, HMGCR, DERA, ALDH1A1, PLK1, ZW10, POLE2, ZMIZ1, GDPD5, NFKBIA, EFHD2,
SUV39H1, ALDOC, TOP2A, LGMN, COPS7A, TCTN1, MAP7, PSME1, ACAA1, AURKB, HADH, UBE2C, SOAT2, MYBL2, SH3D19, CCNF, SOX9, RNF167, CLIC4, MVD, BIRC5, CCNA2, CLSTN3, ISLR, PVRIG,
PBK, PROS1, SPAG6, B4GAT1, KCNH2, CCDC170, RHOH, SORD, AAAS, TTC12, ABCA2, ST6GALNAC2, RHBG, SERPINA3
